Organism: Homo sapiens
Source: Enrichr library Drug Perturbations from GEO
Set type: genes differentially expressed after treatment with a drug or compound
Resource: http://www.ncbi.nlm.nih.gov/geo/

Up-regulated or higher (282):
AARS1, ACAT1, ACSL1, ADIRF, AHCY, AIMP2, ALDH3B2, ANP32B, ANXA2, AP2S1, ARHGDIA, ARL2, ARPC5, ATOX1, ATP5F1A, ATP5MG, ATP6AP1, ATP6AP2, ATP6V1E1, AVPI1, BAIAP2L2, BANF1, BMP7, BRI3, BRIX1,
BZW2, C9orf152, CA12, CAPN1, CCND1, CD151, CD163L1, CD81, CFL1, CIB1, CITED2, CKS1B, CKS2, CLCN7, CLNS1A, CLPTM1L, CMC2, COMT, COX17, COX4I1, COX6C, COX8A, CPS1, CRACR2B, CRELD2,
CTDSPL, CTSL, CYB5R3, CYP4B1, DAD1, DDB1, DDIT4L, DHRS2, DNMT1, ECT2, EEF1G, EEF2, EFHD1, EHD1, EIF1, EIF2AK1, EIF3B, EIF3D, EIF3H, EIF4A1, ENO1, EPAS1, ERBB2, ERH, ESYT2,
ETFA, EVL, EZR, FAM120A, FARSB, FASN, FAU, FDFT1, FEN1, GAPDH, GHITM, GNAS, GNS, GOT2, GPNMB, GSDMB, GTPBP4, GTSF1, HADH, HBE1, HDDC2, HEXB, HMG20B, HSP90AB1, HSP90B1,
HSPA1A, HSPA1B, HSPA8, HSPE1, HYAL1, ID3, IGF2R, IMP4, INHBB, ISG20, JMJD8, KCNK1, KLF2, KLF9, KRT19, KRT8, KRT81, KYNU, LDHB, LDLR, LILRB3, LMNA, LPCAT1, LRRC26, MANF,
MAP1LC3A, MIF, MLPH, MORF4L2, MPC1, MRPL36, MRPL41, MRPS12, MTCH1, MUC1, MUCL1, MYO5C, NAXE, NDUFA1, NDUFA8, NDUFAF3, NDUFS8, NDUFV1, NHERF1, NPC2, NUCB1, OAZ1, ODC1, ORC6, OSBP,
P3H2, P4HB, PACSIN2, PAGE2, PAGE2B, PAGE5, PCBP1, PCLAF, PCMT1, PCP4, PDCD6, PGD, PGM5, PLOD1, PNPO, POLE3, PPT1, PRDX1, PRDX3, PRDX4, PRDX5, PRDX6, PROM2, PRPS1, PSAP,
PSMB1, PSMC1, PTGES2, PTTG1IP, QARS, RAB7A, RAB9A, RACK1, RANGAP1, RCC2, RNA28S5, RNF114, RPL10A, RPL13A, RPL18A, RPL27A, RPL3, RPL31, RPL35, RPL39L, RPLP2, RPN1, RPN2, RPS12, RPS19,
RPS2, RPS24, RPS3, RRAGA, RUSF1, S100A14, S100A16, S100A6, SAE1, SASH1, SCGB1D2, SCGB2A2, SCIN, SCYL1, SDF2L1, SDHA, SEC61A1, SEC61B, SEPTIN9, SF3B5, SFXN4, SHCBP1, SIDT2, SLC25A10, SLC25A5,
SLC2A10, SLC7A5, SLC7A5P2, SMIM14, SNAR-A1, SNRPB, SOD1, SPCS2, SPINT2, SRARP, STIP1, STOM, STRA13, STT3A, SUCLG1, SUSD2, TALDO1, TARP, TFRC, TIMP2, TK1, TKT, TMBIM6, TMED10P1, TMED3,
TMEM109, TMEM181, TMEM256, TMEM258, TMEM97, TMX2, TOB1, TRABD, TRMT112, TSKU, TSPAN13, TSPAN9, TSPO, TST, TUBA1A, TUBA1B, TUBA1C, TUBB, TUBB4B, TXN, UBB, UBE2M, UQCRFS1, UROS, VAMP8,
VPS37C, WASHC5, XAGE2, XBP1, YIF1A, ZHX2, ZNF622

Down-regulated or lower (318):
ACTB, ACTG1, ACTN1, ADGRG1, ADM, ALPP, AMY1C, ANXA1, AOC4P, ARPC1A, ATP5F1EP2, ATP5MF, ATP5PB, ATP5PD, ATP5PO, ATP6V0E1, ATP6V1B1, ATP6V1F, ATP6V1G1, AURKAIP1, B4GALT5, BLZF1, BRD2, BTF3, C8orf76,
CAMK2G, CAP1, CAPZA2, CCN2, CD24, CD2BP2, CDC20, CDC42EP4, CEBPD, CFD, CITED4, CKMT1A, CLEC2D, CLIC1, CNIH4, COA8, COPA, COPS5, COQ9, COX6B1, COX7A2, COX7B, COX7C, CPD, CPE,
CPNE3, CRYZ, CSF1R, CTAG2, CX3CL1, CYBA, CYC1, CYP1B1, DBI, DDIT4, DDX5, DDX56, DENND2D, DMC1, DUSP1, DUSP19, DYNLL1, EBNA1BP2, EEF1A2, EFNA1, EID2B, EIF3E, EIF3G, EIF3K, EIF3L,
EIF3M, EIF4A2, ELF3, ELOB, ELOC, EPCAM, EPRS1, ERAP2, FAF2, FBLN1, FERMT2, FKBP14, FTL, GAR1, GATAD2A, GGA1, GNB1, GPX4, H1-2, H2AC18, H2BC12, H2BC5, H3-3A, H3P6, HACD2,
HARS1, HARS2, HEBP2, HNRNPAB, HSD17B7, HSPB1, HSPH1, HYPK, IDH3B, IER3, IGFBP5, IGFBP7, IL18, IMP3, IMPDH2, ITPK1-AS1, ITPR3, KAT2A, KHDRBS1, KLHL13, KPNB1, KRT7, LACTB2, LAIR1, LAMA5,
LAMTOR5, LDHA, LGALS3BP, LRRFIP1, LSM1, LSM5, LY6E, MAGT1, MAL2, MBD4, MCUB, MDH2, MED1, MED6, MKRN1, MRPL13, MRPL15, MRPL32, MRPL37, MRPS17, MRPS22, MRPS24, MSH3, MT1X, MTSS1,
MYL12A, MYL6, NCCRP1, NDUFA11, NDUFA13, NDUFA3, NDUFAB1, NDUFB11, NDUFB3, NDUFB5, NDUFS3, NDUFS4, NDUFS5, NDUFV2, NFKB1, NFKBIA, NHP2, NLRP8, NOA1, NOL11, NOL7, NONO, NOP53, NOP56, NPM3,
NSA2, NUBPL, NUCLEOLIN, ORM1, OVOL2, PALLD, PFN1, PGAP3, PGRMC1, PIEZO1, POLR2F, PON2, PPA1, PPIAL4A, PPP1CC, PRXL2A, PSMA5, PSMA6, PSMB10, PSMB4, PSMC2, PSME1, PSME2, PTBP1, PTGES3,
PTMA, PTPRF, PTPRK, PUF60, PURB, RAB10, RAB25, RARS1, RBIS, RBM22, RDH10, RGL1, RHPN2, RN7SL1, RNF7, RPL11, RPL12, RPL13AP3, RPL17, RPL18, RPL22, RPL23AP64, RPL24, RPL30, RPL32,
RPL35A, RPL36, RPL36AL, RPL38, RPL39, RPL5, RPL6, RPL7, RPL8, RPL9, RPS10, RPS11, RPS13, RPS14, RPS15, RPS16, RPS17, RPS18, RPS20, RPS21, RPS25, RPS26, RPS26P11, RPS28, RPS4X,
RPS5, RPSA, RSL24D1, S100A4, S100A8, S100A9, SAMM50, SARAF, SAT1, SELENOF, SELENOW, SEM1, SERBP1, SERF2, SGCE, SLC25A51, SLIRP, SNRPD2, SNRPG, SQSTM1, SRP9, SRRM2, SRRT, SSBP1, SSU72,
SUMO3, TACSTD2, TAP1, TAX1BP1, TBATA, TFAM, THOC7, TM4SF1, TMA7, TMEM17, TMEM59, TMSB10, TMSB4X, TOMM7, TPT1, TRAM1, TRIM2, TRIP6, TRPM4, TXNDC17, TYMP, UBA52, UFC1, UHMK1, UQCRH,
UQCRHL, UQCRQ, USP49, VIPR1, VPS35, WASL, WWC1, XPNPEP3, XTBD1, YWHAB, ZC2HC1A, ZMPSTE24, ZNF14, ZNF217, ZNF486, ZNF549, ZNF69, ZNF704

Gene set: lapatinib 208908 human GSE38376 sample 3245
Study: GSE38376
